Gene list: Phenytoin (sodium)_LS 180
Species: Homo sapiens
Database: Harmonizome dataset Tahoe Therapeutics Tahoe 100M Perturbation Atlas
Description: Phenytoin (sodium) perturbation in LS 180 cell line (Tahoe Therapeutics)
Set type: drug perturbation
Association: gene-drug perturbation associations by differential expression of gene following drug perturbation
Measurement: gene expression by RNA-seq

Increased expression (100):
- FAT1 (FAT atypical cadherin 1)
- EEF2 (eukaryotic translation elongation factor 2)
- LOC112694756 (uncharaterized LOC112694756)
- MUC6 (mucin 6, oligomeric mucus/gel-forming (gene/pseudogene))
- CEMIP (cell migration inducing hyaluronidase 1)
- KRT18 (keratin 18)
- PIGR (polymeric immunoglobulin receptor)
- FTH1 (ferritin heavy chain 1)
- SRRM2 (serine/arginine repetitive matrix 2)
- MUC5AC (mucin 5AC, oligomeric mucus/gel-forming)
- DSPP (dentin sialophosphoprotein)
- VEGFA (vascular endothelial growth factor A)
- RPL3 (ribosomal protein L3)
- TXNIP (thioredoxin interacting protein)
- HSPA8 (heat shock protein family A (Hsp70) member 8)
- NDRG1 (N-myc downstream regulated 1)
- FLNB (filamin B)
- HSP90AB1 (heat shock protein 90 alpha family class B member 1)
- ITGA6 (integrin subunit alpha 6)
- PLEC (plectin)
- ANXA2 (annexin A2)
- HDLBP (high density lipoprotein binding protein)
- PABPC1 (poly(A) binding protein cytoplasmic 1)
- EZR (ezrin)
- MYH9 (myosin heavy chain 9)
- NCOR2 (nuclear receptor corepressor 2)
- EEF1A1 (eukaryotic translation elongation factor 1 alpha 1)
- ANKRD11 (ankyrin repeat domain 11)
- WDR45B (WD repeat domain 45B)
- DDIT4 (DNA damage inducible transcript 4)
- HNRNPA1 (heterogeneous nuclear ribonucleoprotein A1)
- MYO5B (myosin VB)
- EIF4H (eukaryotic translation initiation factor 4H)
- DNM2 (dynamin 2)
- MPRIP (myosin phosphatase Rho interacting protein)
- SPTBN1 (spectrin beta, non-erythrocytic 1)
- AFF1 (ALF transcription elongation factor 1)
- SLC2A1 (solute carrier family 2 member 1)
- HERPUD1 (homocysteine inducible ER protein with ubiquitin like domain 1)
- MGAT5 (alpha-1,6-mannosylglycoprotein 6-beta-N-acetylglucosaminyltransferase)
- YBX1 (Y-box binding protein 1)
- HUWE1 (HECT, UBA and WWE domain containing E3 ubiquitin protein ligase 1)
- GNPDA1 (glucosamine-6-phosphate deaminase 1)
- RBPJ (recombination signal binding protein for immunoglobulin kappa J region)
- WAC (WW domain containing adaptor with coiled-coil)
- CCNY (cyclin Y)
- MED13L (mediator complex subunit 13L)
- DYNC1H1 (dynein cytoplasmic 1 heavy chain 1)
- KDM4B (lysine demethylase 4B)
- PRELID2 (PRELI domain containing 2)
- MACF1 (microtubule actin crosslinking factor 1)
- NUMA1 (nuclear mitotic apparatus protein 1)
- TNIP1 (TNFAIP3 interacting protein 1)
- AGAP1 (ArfGAP with GTPase domain, ankyrin repeat and PH domain 1)
- ESYT2 (extended synaptotagmin 2)
- SNX9 (sorting nexin 9)
- ACTG1 (actin gamma 1)
- ENO1 (enolase 1)
- MLEC (malectin)
- EPHA2 (EPH receptor A2)
- SF3B1 (splicing factor 3b subunit 1)
- GFPT1 (glutamine--fructose-6-phosphate transaminase 1)
- LDHA (lactate dehydrogenase A)
- GRB10 (growth factor receptor bound protein 10)
- ACADVL (acyl-CoA dehydrogenase very long chain)
- SLC38A2 (solute carrier family 38 member 2)
- MUC13 (mucin 13, cell surface associated)
- CNOT1 (CCR4-NOT transcription complex subunit 1)
- EIF4B (eukaryotic translation initiation factor 4B)
- LPP (LIM domain containing preferred translocation partner in lipoma)
- MED13 (mediator complex subunit 13)
- BNIP3L (BCL2 interacting protein 3 like)
- RAB3GAP1 (RAB3 GTPase activating protein catalytic subunit 1)
- CTBP2 (C-terminal binding protein 2)
- TNS4 (tensin 4)
- FRYL (FRY like transcription coactivator)
- PTPRF (protein tyrosine phosphatase receptor type F)
- TPM3 (tropomyosin 3)
- KIF5B (kinesin family member 5B)
- CYP2S1 (cytochrome P450 family 2 subfamily S member 1)
- ANXA1 (annexin A1)
- MCL1 (MCL1 apoptosis regulator, BCL2 family member)
- FLNA (filamin A)
- HSPA9 (heat shock protein family A (Hsp70) member 9)
- ACTN4 (actinin alpha 4)
- ABHD2 (abhydrolase domain containing 2, acylglycerol lipase)
- KDM6A (lysine demethylase 6A)
- PMM2 (phosphomannomutase 2)
- RHOA (ras homolog family member A)
- DYRK1A (dual specificity tyrosine phosphorylation regulated kinase 1A)
- MYH14 (myosin heavy chain 14)
- RPL11 (ribosomal protein L11)
- ASS1 (argininosuccinate synthase 1)
- RNASE12 (ribonuclease A family member 12 (inactive))
- LGALS3 (galectin 3)
- MINK1 (misshapen like kinase 1)
- TBC1D22A (TBC1 domain family member 22A)
- CDK5RAP3 (CDK5 regulatory subunit associated protein 3)
- EPHB2 (EPH receptor B2)
- TMBIM6 (transmembrane BAX inhibitor motif containing 6)

Decreased expression (100):
PTMA NPSR1 HSPA5 HSP90B1 SLC12A2 CD55 NALF1 TPT1 GAPDH RPS24 MDM2 SCD H1-0 GPHN CADPS ANTXR2 ALCAM PRSS3 VCL GCC2 SLCO1B3 ANK3 PTPRR PCDHB16 PDE4D
SCAF11 BTBD9 DLG1 TMSB10 EREG BCKDHB RBM25 BTG1 GMDS IGFL2 INSIG1 FOXP1 IRF2BP2 POF1B ARHGAP5 ARHGAP32 HSD17B12 TAX1BP1 RPL5 HMGB1 TAS2R14 PATJ PCNP EIF4G3 CDC42BPA
SLC20A1 UQCRB RPL9 NKTR ITPR2 FBXW7 PERP FHIT ANKRD28 CASK NAP1L1 VTI1A ARL6IP1 YWHAE RAB10 YBX3 ZBTB20 LAMA4 GPRC5A PIK3R1 CD44 EIF5B NT5C2 MECOM KLF5
ZMYM2 ITFG1 PHKB CD46 MBD5 ETNK1 EHBP1 RNF43 GORASP2 SIPA1L1 NAALADL2 IER3 COPB2 EPC1 PLAUR COMMD10 PGK1 CAB39 SLC20A2 ARHGAP6 SLC10A7 GADD45A GNB1 CMSS1 COPB1
